CARD8
Homo sapiens, Enrichr library LINCS L1000 CRISPR KO Consensus Sigs

Set type: genes differentially expressed after knockdown, knockout, mutation or overexpression of the named gene
Resource: https://maayanlab.cloud/sigcom-lincs/#/Download

Up-regulated or higher (245):
ABCA3, ABCC1, ABHD3, ACSL1, ACTA1, ADGRG2, ADIRF, AKAP8, ALOX15B, ALPL, ANGPTL4, APOD, AQP3, ARG2, ARGLU1, ARHGEF10, ARNT2, ASPN, ATP2A3, ATP6V1D, AZGP1, BAD, BANK1, BGN, BLNK,
CADM1, CAMSAP2, CASP2, CAV1, CCL19, CCL21, CCN1, CCN2, CD40, CD9, CDK5RAP3, CDKN1A, CGA, CHN1, CHRDL1, CHST1, CILP, COL15A1, COL4A2, COL6A2, COMP, COXFA4L2, CRIP1, CRIP2, CSGALNACT1,
CTBP2, CTSA, CYP1B1, DBI, DES, DGCR8, DLX2, DLX5, DMBT1, DMTF1, DPT, DSG1, ECM1, EEF1A2, EFHC1, EFR3A, EIF4E2, ELN, ENAH, ENO3, ESR1, EZR, FASN, FBXO11, FGFR1,
FGFR2, FGFR3, FGG, FHL1, FILIP1L, FKBP4, FTH1, FUBP1, FXR1, FXYD2, FZD5, GC, GNMT, GOLGA8A, GPNMB, GPR87, GRB14, GSTA1, GUSB, HAUS3, HELLS, HGD, HIC2, HMGCS1, HS2ST1,
HSPA4, HSPA6, HSPB1, HSPB8, HSPH1, HYOU1, IGF2BP3, IL1R1, IRF7, ISG15, ISYNA1, KLC2, KLHL41, KMO, LBP, LGALS1, LPCAT1, LRRFIP1, LUC7L3, LYZ, MAOA, MAT2A, MB, METRN, MFAP2,
MGLL, MGP, MKNK2, MLPH, MMP1, MMP13, MMP2, MS4A1, MSMB, MT1E, MT1F, MT1G, MT1M, MT1X, MX1, MXRA7, MYBL1, MYBPC1, MYH2, MYL1, MYL2, MYOT, NANOG, NDRG1, NFATC3,
NIT1, NOTCH2NLA, NOTCH3, NTAN1, NUDT9, OFD1, ORC1, PAX5, PCGF3, PCSK5, PDE10A, PDGFRL, PDLIM5, PELI1, PIP, PKP1, PLA1A, PLPP1, PLTP, PLXNB2, PNISR, PNN, PPOX, PPP1R3C, PPP1R7,
PPP3CA, PRP4K, PTGS2, PTK2, PYCARD, QPRT, RABEP2, RAD51AP1, RAMP1, RAP1GAP2, RCBTB2, REV1, REX1BD, RGCC, RGS13, RGS5, RRM2, RTN2, RUFY2, SASH1, SCAF4, SCGB1A1, SCNM1, SCUBE2, SDC4,
SEC62, SEMA6A, SERPINF1, SGK1, SH3BGRL, SHC1, SIK1, SKAP2, SLC6A8, SNAP23, SNX13, SPARCL1, SPON2, SPRED2, STC1, TAGLN, TCAP, TFF3, TGFBI, THBS4, THY1, TM7SF2, TMSB15A, TMT1A, TNNC1,
TNNC2, TNNI2, TNNT1, TPM3, TPSAB1, TPSB2, TRIM8, TSPAN13, TTN, UCP2, UGT2B4, UPK1B, USP13, VAMP1, VEGFA, VWF, YBX3, ZHX2, ZNF532, ZNF589

Down-regulated or lower (246):
ACTB, ADA2, ADAMTS1, ADO, ADORA2B, AGPS, AK2, AK4, AKT3, ALOX5AP, ANP32B, ANXA3, AP2B1, ARHGEF3, ARL6IP5, ARPC5, ASNS, ATP10B, ATP1A1, ATP5F1C, ATP6V0E2, AUTS2, AZU1, BAMBI, BAX,
BBOX1, BEX1, BEX4, BHLHE41, BMP4, BPI, BTBD3, BTG2, C3AR1, CAPRIN1, CARMIL1, CCNG1, CCR5, CCR7, CD14, CD2, CD200, CD53, CD69, CDC20, CDC42, CEACAM1, CEACAM5, CEACAM6, CEMIP,
CHAC1, CHI3L1, CHL1, CHPT1, CLC, CNTNAP2, COL9A2, CORO1A, CORO2B, CPVL, CSF1, CTSG, CX3CR1, DEFB1, DET1, DIPK1A, DLST, DNAJA3, DNAJB9, DNAJC12, DNAJC7, DPYD, DUSP2, EGR1, EGR2,
EHBP1, EHF, EIF3I, EIF5, ELF5, FAM171A1, FCGBP, FCN1, FIS1, FMO2, FPR1, GABRP, GANAB, GASK1B, GATA6, GATM, GBP1, GCA, GGH, GIMAP4, GIMAP6, GLDC, GNAS, GPI, GPM6A,
GPR183, GPR37, GSPT2, HACD1, HAS2, HBD, HGF, HNMT, ID4, IL2RG, IL6ST, IRF4, ITGA4, ITGB2, ITM2A, KANK1, KIF1B, KLK10, KLK6, KRCC1, KRT19, LAPTM4B, LAPTM5, LCP2, LMNB1,
LRRC8D, LRRN3, LTA4H, LTF, MAGEA3, MAGEA6, MAGED1, MAX, ME2, MGAT2, MMP8, MNDA, MS4A3, MYH10, NAV3, NCKAP1L, NDN, NFIL3, NID2, NPR3, NR1D2, NR2F1, NRN1, ODAM, OLFM4,
OXR1, OXTR, P2RY13, PADI2, PBX1, PDGFRA, PDIA3, PELI2, PIGK, PIK3R1, PIP5K1B, PITX1, PJA2, PLAC8, PLAGL1, PLBD1, PLCB4, PLEKHB1, PNMA2, PNMA8A, PRKCA, PRKCQ, PRMT1, PRRG1, PTBP3,
PTGER4, PTPRD, PTX3, RAD23B, RBBP4, RBP1, RCAN1, RECK, RGS1, RGS4, RHOBTB3, RHOH, RIPOR2, RNASE2, RNASE3, RRAGA, RTN1, RTP4, S100A8, S100A9, SAMSN1, SATB2, SELL, SELPLG, SEMA4D,
SERPINI1, SET, SGCB, SLA, SLAMF7, SLC2A3, SLC5A6, SLC7A7, SLPI, SMARCA2, SORT1, SOX11, SOX9, SPINK2, SPP1, SSBP2, STMN2, SULT1B1, TARBP1, TCTA, TDRD7, TEX10, TLE4, TLR4, TLR7,
TM4SF1, TMOD1, TNFAIP8, TNFRSF17, TNFSF10, TNFSF4, TOX3, TPST1, TREM1, TRIP6, TSPAN5, TSPAN8, TUBB, TXLNA, UCHL1, UQCRFS1, VCAN, VLDLR, ZEB2, ZNF189, ZSCAN18
